Gene list: BRD-U60236422_WH-4-025_A375_24_h_1.11_um
Species: Homo sapiens
Database: Harmonizome dataset LINCS L1000 CMAP Signatures of Differentially Expressed Genes for Small Molecules
Set type: small molecule perturbation
Association: gene-small molecule associations by differential expression of gene following small molecule perturbation
Measurement: gene expression by L1000 assay

Increased expression (85):
1060P11.3, ADCY9, ADGRG2, ALDH1A1, ASS1, ATP9A, BST2, C14orf132, C1RL, CADM1, CD163, CD55, CDH19, CEMIP, CEMIP2, CLU, COLEC12, CTSA, DAAM2, DDX17, DKK3, EPB41L3, FAM13A, FUCA1, GAS6,
GSTM3, HLA-DMA, HLA-DPA1, HLA-DRA, ID4, IDH1, IFITM1, IGFBP5, KCNMA1, KCTD5, L1CAM, LGALS3BP, LIMCH1, LPAR6, LPIN1, MINDY1, MMP2, MTSS1, MVP, NPTX2, NRCAM, NUPR1, ORAI3, PCP4, PDCD4,
PDGFD, PDZRN3, PLCB1, PLCB4, PLXNB2, PRUNE2, PTGS1, QPRT, RHOQ, RNF128, S100B, SCD, SCG5, SCRG1, SESN1, SLC1A1, SLC26A2, SLC67A1, SORBS2, ST6GAL1, ST6GALNAC2, SV2C, TAC1, TIMP3, TIPARP,
TMEM35A, TMT1A, TNFRSF11B, TPP1, TRIB2, TRIM2, TRIM22, TSPAN4, TSPAN6, WFDC1

Decreased expression (76):
ACTN1 AK4 ANP32E ANXA3 ARHGDIB ASPM ATAD2 AURKB BIRC5 CA2 CAMP CCNA2 CCNB1 CDC20 CDC25A CDC42 CDC6 CDK1 CEP55 CHEK2 CKS1B CKS2 COL3A1 CSTA CTSG
DLGAP5 DTL EGR1 F3 FABP4 FABP5 FEN1 FOXM1 GINS2 GJA1 H4C3 HBD HMGB2 HOXC6 IER2 JMJD6 KIF18B KRT5 LMNB1 LMO4 LTF MAD2L1 MCM4 MCM5 MKI67
MMP1 MS4A3 MYBL2 NEK2 NUP85 NUSAP1 ODC1 PCLAF PODXL POLE2 RACGAP1 RAD51C RRM2 SERPINB5 SHCBP1 SLC25A46 STMN1 TACSTD2 TPBG TPX2 TRIP13 TUBB2A UAP1 VRK1 YKT6
ZWINT
